Organism: Homo sapiens
Source: Enrichr library RNAseq Automatic GEO Signatures Human
Set type: genes differentially expressed between conditions of a GEO RNA-seq study

Up-regulated or higher (250):
AARSD1, ABHD4, AC004381.6, AC004967.7, AC012314.1, AC012314.2, AC012314.3, AC012314.4, AC012314.5, AC012314.6, AC109486.1, ACADL, ADPRM, AGAP10P, AL022067.1, AL034550.1, AL109923.1, ANKRD20A1, ANKRD44, ARAP2, ARHGAP21, ARHGAP42, ATF3, BMS1P2, BTG1,
C17orf75, C19orf73, C7orf25, CAMKK1, CCDC148, CCDC66, CCNG2, CCNYL1, CCNYL2, CCZ1, CDCA5, CH17-258A22.4, CNFN, COPG2, COPRS, CPT1B, CREB5, CTD-2192J16.20, CTD-2545G14.7, CTD-3092A11.1, CTD-3214H19.4, CYP27C1, CYSTM1, DCUN1D2, DDIT4,
DDX50, DEPP1, DPH7, DUSP1, EFNA2, EFNB3, EID2, ENO1P4, FAM114A2, FAM153B, FAM177A1, FAM89B, FBXO21, FOXP2, FYN, GALM, GAS1, GGACT, GH1, GNL2, GOLGA8R, GOLGA8T, GPRC5A, GTF2IP4, H2AC18,
H2BC26, H3P6, H4C14, HADHB, HARBI1, HDAC8, HIKESHI, HJURP, HMOX1, HOXA2, HOXC4, HTN1, ID3, IFT122, IL17D, IL6R, INCA1, INO80B-WBP1, JADE1, JUND, KIF2C, KLF10, KLF7, KSR1, KYAT3,
LAMC2, LAT, LINC00680, LRP5L, LRRC28, LRRC37A17P, LSM12, LZTFL1, MAFB, MAP2K5, MAX, MBP, MECOM, MED8, METAP1D, MFSD8, MID2, MLH3, MTERF4, MYOM2, NDRG1, NDUFAF5, NFATC1, NFIA, NFKBIZ,
NOXO1, NPIPA2, NPIPA5, NUDCD2, PAK1IP1, PGBD2, PGF, PHF7, PHKA1, PIP4P1, PKDCC, PLAT, PLCG2, PLEKHG4, PMS2P4, POLE3, PPARG, PPFIA2, PPIL6, PPP2R5A, PPWD1, PRXL2B, PSMD1, PTENP1, RAB31,
RAB9A, RACGAP1, RASGEF1B, RGMA, RNF13, RNPC3, RP11-101E3.5, RP11-1319K7.1, RP11-15J10.1, RP11-195E2.2, RP11-295P9.13, RP11-381E24.1, RP11-466H18.1, RP11-552F3.12, RP11-697E2.6, RP11-762I7.5, RP11-977G19.10, RP4-539M6.19, RP5-1000K24.2, RPL7P9, RSBN1L, S100A11, SAMD12, SAT1, SCMH1,
SCRN3, SDHAP1, SEC23B, SELENOP, SENP3-EIF4A1, SERTM1, SFMBT2, SHISA4, SHLD2P3, SIK1, SLC25A27, SLC2A3P1, SLC39A9, SLC43A1, SMAD6, SMG1P3, SMG1P5, SMIM10L2A, SMIM22, SMTNL2, SOCS7, SOX2, SOX4, SPDYE10, SPRYD4,
SRGAP2D, SRP9P1, STC2, STOX1, SUCLA2, SYNGR3, SYTL5, TLK2, TMEM101, TMEM38A, TMEM9, TMTC4, TNFRSF25, TRABD2A, TRIM23, TSC22D3, TXNDC11, U2AF1, UBA7, UBE2F-SCLY, UBFD1, UBL3, ULK4P1, USE1, USP3,
USP38, UST, VAX1, VCPKMT, VPS11, VTN, WDR75, XPA, XXBAC-BPG246D15.9, XXBAC-BPG32J3.22, YPEL2, ZBTB25, ZC3H7A, ZCCHC14, ZFP28, ZHX1-C8orf76, ZMYND10, ZNF3, ZNF404, ZNF496, ZNF599, ZNF606, ZNF625-ZNF20, ZNG1A, ZSCAN12P1

Down-regulated or lower (250):
AAK1, ABHD11, ABHD17A, AC005363.9, AC008522.1, AC013264.1, AC024560.3, AC073333.1, ACSM3, ADAMTS15, AL023806.1, ALDH1A2, APCDD1, APH1B, ARFGAP1, ARHGAP15, ARHGEF10, ARHGEF11, ARL4C, ARMCX6, ARVCF, AXIN2, BCKDHA, BCL2L2-PABPN1, BLOC1S5-TXNDC5,
BLVRB, BOP1, C10orf95, C11orf65, C19orf25, C1orf162, C1orf54, C1QTNF3-AMACR, C8orf76, CACNA1H, CALCB, CANT1, CAPN15, CARNMT1, CCBE1, CCDC110, CCN1, CCND1, CD40, CDK3, CELP, CH17-64J14.4, CHTF18, CITED4, CLVS2,
CMIP, CNBD2, COL4A2, COL6A1, COL6A2, CORO1B, CPSF1, CRY2, CTBP1, CTD-2021K4.1, CTD-2116N17.1, CTD-2319I12.10, CTNNB1, CTSL, CXADR, CYP2E1, D2HGDH, DACH1, DGCR6L, DKK1, DOCK11, DST, DUS1L, DUS3L, E4F1,
ECM1, EEF1A1P6, EEF1D, EFNA4, ENPP2, ERBB4, ETFB, F8, FAAH, FAM222A, FAM3C, FRAS1, FSCN1, FZD10, GAK, GALNT4, GLI4, GNAI1, GNB1L, GNL3LP1, GOLGA6L9, GOLGA8K, GPM6A, GPS1, GRIN1,
GRIN3B, GYG2, HGS, HIF1A, HMCN1, HNRNPA0, HOXA11, HOXA13, HPS6, HSD17B8, IDH3G, IFT25, INF2, IPMK, IQSEC1, ISL1, KCNG1, KLHL2, KLHL28, LA16C-306E5.2, LEF1, LHX4, LMAN1, LOC102724594, LONP1,
LRP2BP, LRRC37BP1, LYNX1, MAFA, MAP2K2, MARCHF9, MAST1, MID1IP1, MIOS, MMP9, MOB4, MOCOS, MPRIP, MSX1, MSX2, MT1X, MTSS2, MUM1, MYB, MYD88, MYO10, MYO6, MZT2B, NACC1, NACC2,
NCKAP5L, NDUFS8, NEFH, NKD1, NMRK1, NPHP3-ACAD11, NPY1R, NRP1, ODAD3, PCYT1B, PDE4D, PDLIM5, PEX10, PHLDB2, PHRF1, PI4K2B, PIGQ, PIK3R5, PLEC, PMAIP1, POLD4, POLR2E, POPDC3, PPP1R14BP3, PPP1R16B,
PPT2-EGFL8, PRKAR1B, PRKD3, PTGR3, QPRT, RABAC1, RABL6, RAD18, RECQL4, RHOB, RILPL2, RNF168, RNF43, RO60, RP11-145E5.5, RP11-162P23.2, RP11-371A22.1, RP11-432B6.3, RP11-551L14.4, RP11-561C5.4, RPUSD1, RRP7A, RRP7BP, SBSPON, SCRIB,
SEMA3A, SFI1, SLC25A10, SLC4A11, SLC4A4, SLC66A1, SLC67A2, SLC7A8, SLITRK5, SLX9, SMNDC1, SNAPC4, SPDYE6, SPECC1L-ADORA2A, SPEN, SPSB1, SPTBN2, ST20-MTHFS, STARD5, STUB1, SUCLG2, SYNE2, TBX3, TCF7, TFAP2C,
THOP1, TLCD4-RWDD3, TLE3, TMED7-TICAM2, TMEM175, TMEM191B, TMEM200C, TMEM259, TNFRSF19, TONSL, TSHZ1, TTYH3, UCKL1, UGT8, UHMK1, WDR24, WNK2, WNT11, ZBTB14, ZBTB44, ZMIZ1, ZNF30, ZNF385A, ZNF503, ZNF703

Gene list: Evolutionarily-Conserved Wnt3 Sp5 Hydra GSE121317 1
Study: GSE121317
